Organism: Mus musculus
Source: Enrichr library RNAseq Automatic GEO Signatures Mouse
Set type: genes differentially expressed between conditions of a GEO RNA-seq study

Up-regulated or higher (250):
Lpcat1, Impdh1, Gstm2, Actn1, Cyp26b1, Gm12696, Arf1, RP24-229E19.1, Gm4613, Hnrnpm, Gm15732, Cops6, Ppme1, Entrep3, Mtch1, Gm17100, Gm12124, Camta1, Rpl18, Slc6a8, Nt5dc2, RP24-76P12.1, Aldoa, Cfl1, Rab11a,
Gm12715, Rnasek, Gm5643, Gm15653, Ubap2l, B4galt2, Gm10241, Uqcc2, Acta1, Polr1d, Nutf2-ps2, Gm14150, Gm8648, Fscn1, Tubb5, Mtch2, Sbf1, Prr13, Ccnd3, Plk1, Cd81, Vars1, Rps27, Hspa1b, Mlf2,
Pmpca, Cuta, Atp5mc3, Oaz2, Krt79, Rab3a, Dcaf7, Arpc4, Rps15, Ptdss2, Rbx1-ps, Kif26b, Rasl10b, Flot2, Rplp2, Tmem258, Pex6, Rpl7a-ps12, Pcbp1, Srebf2, Eefsec, Hnrnpl, Rpl15, Ap1s1, Pfn1,
Matk, Rnps1, Gm17383, Ptov1, Clptm1l, Vim, Hnrnpa1, Gm9436, Stxbp1, Maged2, mt-Nd6, Oaz1, Uba1, Gm37348, Pik3r2, Limk1, Banf1, Tma7-ps, Serp1, Elac2, Gm7536, Zdhhc9, Abca3, Krtcap2, Celsr2,
Rab5c, Gm15422, Togaram2, Mapkapk2, Gm6682, Hnrnpc, Ifitm1, Gm14016, Ubb-ps, Akp-ps1, Actc1, Gm3470, Angel1, RP24-345M16.5, Tuba1b, Gm3150, Rpl24, Gm7312, Rbpms2, Tkt, Gm15604, Gm5388, P4htm, Lsm2, Fgd1,
Rbpms, Rbmx, Nup188, Ahsa1, Ptma, Stip1, RP23-283I2.2, Anxa11, Tmsb10, Nono, Snrnp25, Actb, Gys1, Prkaca, Gm13437, Hdgf, Prelid1, Gm21988, Kansl2-ps, Atp6v0c, Gm10039, Vat1, Elovl1, Pfn2, Gm16216,
Bag6, Atox1, Gm12892, Snrpd2, Uqcrc1, Crtap, Gm5641, Rab1b, Prmt7, Adcy3, Ergic1, Tuba4a, Trappc1, Dhcr24, Gm8250, Nlgn2, Gm12503, Cnn2, Trim28, Gm3756, Ppp2r1a, Pacs1, Mapkapk3, Eif4e2, Psmb7,
Gm12788, Rhoa, Jagn1, Eif3f, Reep5, Dazap2, Rtl8a, Pttg1, Capn1, Arpc1a, Gm14892, Cdkn2c, Lrsam1, Rps17, Ripor1, Ankrd52, Marcksl1, Slc25a1, Sidt2, Rpl29, Rpl29-ps1, S100a10, Mink1, Ap2a1, Hspa1l,
Gm6467, Baiap2, Cdip1, Gm3687, Actg-ps1, Usp5, RP23-419K14.11, Gm4950, Ssr2, Cox6b1, Dad1, Tagln2, Ptpa, Gm15725, Kdelr1, S100a4, Sf3b5, Mov10, Zmym3, Gm5311, Col5a1, Evl, Acly, Eif4g1, Gm8399,
Gm10052, Hspe1-ps4, Csnk2b, Sumo2, Gm16394, Noc2l, Ppp1r3f, Qars1, Pgm2, Ssu72, Hspa8, Nrep, Carm1, Actg1, Polr2a, Gm6781, Fhod1, Cbr1, Septin9, Ppib, Rpl23a, Bace1, Fkbp4, Eif5a, Gm3788

Down-regulated or lower (250):
Vegfa, Canx, Nsd3, Itfg2, Phax, Yars1, Xpc, Cbx4, Rbm39, Itga5, Mafg, Jdp2, Gm20662, Myo10, Ubiad1, Cnbp, Cnot2, Cebpb, Zfp91, Egr1, Mat2a, Sap30bp, Golph3, Trmt2a, Sp1,
Sp3, Itch, Trim16, Mlxip, Scaf8, Tor1a, Asns, Ifrd1, Klf4, Tars1, Csnk1a1, Med18, Xpot, Slc1a4, Ppp4r3a, Ddit4, H1f4, Zbtb17, Bean1, Ino80, Xbp1, Smg5, Ttc17, Zfp777, Jag1,
Abcb6, Prdm11, Tinagl1, Rnf25, Cars1, Zranb1, Srsf3, Rnf41, Pck2, Slc7a8, Gm6104, Gldc, Wtap, Vldlr, Phf20, Got1, Med13l, Yju2b, Hspa9, Cpsf4, Tsc22d1, Rbm6, Sgsh, Psat1, Rcor2,
Ccdc51, Gm7666, Eprs1, Gtpbp2, Cdc5l, Herpud1, Taok3, Phlda3, Mcl1, Setd5, Kpnb1, Leng1, Crk, Ddx42, Slc9a1, Dnajb2, Lars1, Zrsr2-ps1, Gpt2, Eif1, Oser1, Gars1, Fam53c, Zc3h11a, Mars1,
Kif21b, Taf7, Nfx1, Fam107b, Ythdc1, Tnrc6a, Zfp36l1, Grcc10, Nop2, Tnpo1, Taf9, Rsrc2, Eif2s2, Egln2, Larp1, Atf4, Atf3, Atg101, Ncoa7, Rpf2, Cebpg, Tmem43, Dlx3, Sh3rf2, Lmo4,
Itpr1, Hexim1, Plk3, Psmd7, Ankle2, Serpine1, Mthfd2, Tsc22d3, Chd2, Ppp1cb, Nbr1, Ccar1, Ptp4a1, Slc6a9, Larp6, Gadd45a, Nfe2l1, Usp4, H1f0, Kansl3, Sephs2, Rabgap1, Mtif2, Clip1, Knop1,
Gm6485, Nxt1, Kif5b, Chac1, Grb7, Ddx21, Rp9, Aars1, Ogfod1, Gm10123, Tut1, Ccdc174, Ddit3, Ing4, Rsl24d1, Chtop, Dnah17, Ammecr1l, Tiparp, Ubald2, Brd8, Zfr, 6430548M08Rik, Eif5, Tpra1,
Arhgef2, Hspa5, Gfpt1, Usp1, Pspc1, Cyp1a1, Gripap1, Nob1, Sgf29, Zfyve28, Gm7367, Cttnbp2nl, Nfkbil1, Wac, Klhdc7b, Elf3, U2af1l4, Trim26, Mark3, Ccdc80, Kdm4a, Mid1ip1, Tcf20, Aar2, Cpeb4,
Ubap1, Smox, Toe1, Thrap3, Rap2c, Ythdf2, Anapc1, Irf2bp2, Camta2, Dlk2, Myo1e, Pcdh1, Pea15a, Vars2, Myof, Lima1, Csde1, Csnk1e, Rprd2, Arfrp1, Errfi1, Sesn2, Plekha6, Setd2, Siral2,
Txnip, Ctcf, Naif1, Rbm12, Jun, Snw1, Vezf1, Ppp2ca, Zfp768, Tlk2, Gpbp1, Med1, Pard6a, Nr1d1, Ctdspl2, Ggnbp2, Gcc1, Sars1, Eola1, Etv5, Stc2, Klf10, Dusp1, Epc1, Zfp410

Gene set: M6A-Label-Seq Reports Methylome Base GSE131316 1
Study: GSE131316
